# LJP009 A375 24H-ponatinib-3.33

Organism: Homo sapiens
Source: Enrichr library LINCS L1000 Chem Pert
Set type: genes differentially expressed after treatment with a drug or compound
Resource: https://clue.io/

Up-regulated or higher (112):
ABHD4, AGA, ALDH3B1, ALDH6A1, ALDOA, AOX1, ARMCX3, ARMCX6, ASNS, ASS1, ATF4, ATP9A, BEX4, BHLHE41, BZW2, C14orf132, CADPS2, CAMLG, CBS, CCDC92, CCNG2, CCPG1, CDIPT, CEACAM6, CFB,
CHI3L1, CLCN3, COL21A1, CORO1B, CRYAB, CSRP1, CTDSP2, CTSA, CYBA, CYFIP2, DDX17, DECR1, EIF2D, ERBB3, FADS1, GABARAP, GPNMB, GPX2, GPX4, H2AC6, H2BC12, H2BC5, HIGD2A, HLA-DQA1, HMGCS1,
HMOX1, HSD17B4, ID2, IFITM1, IRF9, KAZN, LAMP2, LGR5, LY96, MAGED1, MAGED2, MAPKAPK3, MAPT, MEIS1, MSRB2, MVP, MXRA5, NEU1, NIPSNAP1, NNT, NUPR1, OGT, ORAI3, PBXIP1, PGLS,
PHGDH, PHYH, PJA2, PLEKHA5, PRAF2, PROM1, PSAT1, PSMB8, PYCR1, PYGL, RABAC1, RETREG1, RETREG2, RHOQ, SCD, SERF2, SERPINB9, SH3BGRL, SHC1, SHMT2, SLC67A1, SOD2, SPINK2, SPP1, SQSTM1,
STS, SULT1A1, TCN1, TP53, TPP1, VAT1, WDR13, WDR45, WDTC1, WIPI1, XIST, ZMAT3

Down-regulated or lower (162):
SNRPG, SHCBP1, SLC16A3, MAFF, HSPA6, RAN, MCM10, RFC2, H2AX, CCNF, ASPM, CEMIP2, MYBL2, PHLDA2, CTNNAL1, CEP55, ID3, VRK1, RAD54B, MCM6, NOLC1, HSPA8, CDKN3, UBE2C, CD36,
MRTO4, H4C3, TCL1A, EGFR, FSCN1, HELLS, WWTR1, UBE2S, PLAUR, MELK, TM4SF1, APOBEC3B, ECT2, TYRP1, IGL, TYMS, NETO2, CCNA2, RRM2, CSTA, ATAD2, MARCKS, KIF20A, PKN2, MCM4,
KPNA2, TACC1, TUBB2A, GZMB, S100A9, AQP3, DTL, DHRS2, CDK1, CENPU, KIF23, KRT6B, TUBG1, SLC20A1, BIRC5, PBK, IGF1R, TCERG1, FOSL1, STK17A, BOP1, PAICS, TSPAN5, EPHA2, SERPINB2,
CENPA, EFEMP1, SOWAHC, TOP2A, GTPBP4, SPRR3, RFC3, BUB1, CDC20, HSPH1, CCL5, SPRY2, CRLF1, SLC43A3, TACC3, PLAT, IER3, GTSE1, HJURP, GINS2, SNRPB, CKS1B, DCK, CCT2, SLCO4A1,
FEN1, RANBP1, TGFBR2, PCLAF, SYNCRIP, KIF18B, STMN1, ALDH1A3, S100A7, NRGN, PHLDA1, TMPO, NFIB, PNP, IGHM, HOPX, COL6A1, CENPF, NUSAP1, BAZ1A, HMGB2, IL7R, IGFBP7, EFHD2, PRC1,
DEPDC1, PLK1, PKIA, DUSP6, KIF14, ENC1, ZWINT, GINS1, CKS2, ELK3, HBEGF, EPHA3, DLGAP5, S100A2, CDC42, SFRP1, EREG, CDC6, CCND1, NAA15, HPRT1, RACGAP1, TRIP13, FANCI, POLE2,
SPRR1B, DUSP2, TACSTD2, MAD2L1, SPRR1A, EXO1, CD24, NOP56, NCAPG, EIF4G1, RGS4, PAX5
